Organism: Homo sapiens
Source: Enrichr library LINCS L1000 Chem Pert
Set type: genes differentially expressed after treatment with a drug or compound
Resource: https://clue.io/

Up-regulated or higher (95):
AAGAB ACOT9 ACSBG1 AFF1 AKAP13 AKT3 ALOX5AP ALPG AP2S1 APOA1 ARHGEF6 ARID3B ARL2BP ATF7IP ATG12 ATP2B3 BID BRCA2 C6orf62 CACYBP CAD CAPN10 CBLB CD4 CD55
CDK10 CDKN1C CEP57 CHMP4A CHRD CRB1 CRBN CREBBP DAPK1 DCAF11 DDB2 DDX19A DECR1 DEFB1 DICER1 DNM2 ECEL1 ECM1 ERBB3 ERG ERG28 FNDC3B FOXG1 GLP2R GRWD1
H2AC11 HAUS5 HEMK1 HESX1 IFNA2 IFRD1 IGHA1 IMPDH1 ITGA2 KCNQ1 KIF25 LARP1 MAP1A MAP2K2 MEAK7 MEIS3P1 MOG MT1G MTMR7 NBR1 NCR3 NR4A3 NRG1 P2RY13 P2RY2
PANK3 PARM1 PAWR PCM1 PGM1 PKDREJ PRLR RAB11FIP2 RAB3GAP2 RAD54L2 RC3H2 SLC25A6 SPICE1 TM4SF1 TNFAIP1 TRIM38 TSPOAP1 YWHAH-AS1 ZNF33B ZNF787

Down-regulated or lower (107):
ARID5A, DAXX, ZWINT, FCMR, UBE2L6, ENOPH1, TLE1, WASF3, ZSWIM1, EAF2, ADGRE5, DFFB, CDKN2A, TSPAN4, LDAH, DAG1, CNOT6, DCTN3, CRIM1, APEH, FCER1G, GNL3L, EML3, MRPS2, EIF2AK1,
ALDH1B1, BGN, FGFR4, CFLAR, NUDT21, CLN5, KXD1, HNRNPL, POLE2, MAPK13, AQP5, BZW1, DHRS2, CNTN1, BTD, GINS3, RASGRP2, CDKN1A, SPDL1, GMNN, NAXD, ESRRA, UBE3C, C2, CTRB2,
SCP2, CARTPT, CCL18, ALDOA, ANKRD36BP2, WASHC3, CRIPT, CLEC1B, NALF2, EXTL1, AOX1, HDAC6, RFC2, AGL, HFE, ALDH9A1, EXOSC5, APBA2, NRIP1, ERBB2, CPED1, ABHD2, FBXL18, AHNAK, STMN1,
ZSCAN5A, KLHL21, FBXO40, ATP2B1, ETFDH, GRK3, GNPDA1, GATA1, CA4, CSTF1, ATP1B1, CTSD, STX4, PYGL, CDC16, INPP1, IGF2BP2, DPY19L2P2, ALX3, CNIH1, CRYZ, RIPOR1, H2BC8, CCL4, CTNND1,
TBX19, CETN3, ACOT7, GH1, BECN1, CENPC, CST6

Set: CPC006 HT115 6H-m-3m3fbs-80.0
